Silenced gene: RHBDL1
Species: Homo sapiens
Database: CM4AI KOLF21J CRISPRi Gene Perturbation Atlas, Harmonizome

Up-regulated genes (227):
ABCA10, ACSL3, ACTN1, ADAMTS15, ADRB3, ALAS1, ALOX5, AMER3, ANKRD34A, APOF, AQP8, ARHGAP20, ARID5B, ARPC3, ARSH, ASAH2, ASIC3, ASTL, ATP6V0D2, AWAT1, AZGP1, BFSP2, BIN2, BPIFC, C16orf90,
C1orf141, C1QL2, C20orf204, C5AR2, C9orf50, CAB39L, CACNA2D1, CASP4, CATSPERH, CCN6, CCR3, CD34, CD3D, CEACAM6, CEBPE, CERKL, CES5A, CFAP157, CFAP206, CFAP299, CFAP44, CFAP69, CFAP97D2, CHFR, CHST15,
CIMIP2C, CLDN22, CLEC19A, CLEC1B, CLEC4C, COLEC10, COPG2, CST11, CXADR, CXCR2, DAO, DCUN1D4, DLX3, DMP1, EBF2, EREG, ESAM, EVPLL, EXOC1L, F2RL3, F8A1, FASTK, FATE1, FCMR, FGD4,
FGF16, FIGLA, FMOD, FOXA1, GAB3, GBA3, GDA, GDF10, GGCT, GGN, GJD2, GLT1D1, GNAT1, GNG13, GP1BB, GPANK1, GPBAR1, GPD1, GPR149, GPR75, GRHPR, GUCY1A1, H1-8, HEPACAM, HINFP,
HMGN1, HMX3, HNF1B, HSD17B13, HSPB7, HYI, IDH2, IFT20, IGFBP2, IL17B, IL21R, IRX1, ISLR2, ITGB7, JAML, KCNA2, KISS1, KLRF2, KNG1, KRT15, KRT3, LCE1C, LCT, LPP, LRRC10B,
LY6K, MAGEA2B, MAGEB1, MAPK11, MEP1A, MMP13, MMP16, MS4A5, MSANTD3, MUC20, MUC6, MYH7, NANOS3, NAPSA, NAT16, NCF1, NHSL2, NPIPA9, NT5DC4, NTAN1, NTRK2, OLAH, OR10G3, OR52P1, OR56A4,
OR5P2, OTUB2, OTUD6A, OXGR1, P2RY11, P2RY6, PAIP1, PCK1, PDGFRB, PENK, PGLYRP2, PHGR1, PITX2, PIWIL1, PIWIL3, PLA2G2C, PLN, PPDPFL, PPP1R15A, PRDM5, PRELP, PRG4, PRSS56, RGPD3, RGS11,
RLBP1, RMDN3, RPIA, SCNN1D, SEL1L2, SELPLG, SF3A2, SIX2, SKA2, SLC10A5, SLC22A11, SLC22A16, SLC39A4, SLC68A1, SLURP2, SNX13, SOBP, SP7, SPINK14, SPINT3, SPRR1B, SRGN, SRSF11, STAG1, STXBP5L,
SUSD3, SYT16, TAS2R3, TAS2R60, TEKT5, TEX13A, TFPT, TGM6, THSD8, TM4SF5, TNFRSF14, TRIM60, TRMT112, TRMT5, TTC24, TXNDC15, UTS2, VMA22, VPS18, VPS37A, VWA3B, WFIKKN2, ZNF524, ZNF629, ZNF7,
ZNF746, ZNF804B
